Set: ACVR2B
Species: Homo sapiens
Database: Harmonizome dataset CM4AI KOLF21J CRISPRi Gene Perturbation Atlas
Description: activin A receptor, type IIB. Activins are dimeric growth and differentiation factors which belong to the transforming growth factor-beta (TGF-beta) superfamily of structurally related signaling proteins. Activins signal through a heteromeric complex of receptor serine kinases which include at least two type I (I and IB) and two type II (II and IIB) receptors. These receptors are all transmembrane proteins, composed of a ligand-binding extracellular domain with cysteine-rich region, a transmembrane domain, and a cytoplasmic domain with predicted serine/threonine specificity. Type I receptors are essential for signaling; and type II receptors are required for binding ligands and for expression of type I receptors. Type I and II receptors form a stable complex after ligand binding, resulting in phosphorylation of type I receptors by type II receptors. Type II receptors are considered to be constitutively active kinases. This gene encodes activin A type IIB receptor, which displays a 3- to 4-fold higher affinity for the ligand than activin A type II receptor. [provided by RefSeq, Jul 2008] (NCBI Entrez Gene Database, 93)
Set type: gene perturbation
Association: gene-gene perturbation associations by differential expression of gene A following perturbation of gene B
Measurement: gene expression by RNA-seq

Increased expression (226):
TRIM60, FAM167A, USP26, COLEC10, IZUMO3, CELA3B, TRPC6, GSTM5, SLC22A13, OLIG3, SLC6A2, LRRD1, MAP1LC3C, PCDHA6, LIPK, ATP13A4, RGS9BP, RAET1E, SIX3, HLF, CST11, SIGLEC9, LRG1, DIRAS2, C8orf74,
TMEM89, SHE, LRRIQ4, LRRC61, RFX6, BHMT2, TAS2R10, CPLX3, KCNE4, TNS4, PBOV1, ARSF, SLC39A4, SPRR1B, CXCL1, HAS1, C1orf141, MS4A15, OR2AJ1, OR2B11, RHEX, STING1, H2BC1, EIF2S3B, DDC,
SCEL, PHF14, SIM1, OTOR, SPRR2F, TMEM275, CCN6, LY6L, PEAK3, CLEC20A, TMEM225B, GARIN1A, ELOA2, RTL9, CFAP119, CCN5, OR6F1, SAG, MYEOV, NR0B1, GLIPR1L2, PRR18, APOBEC4, SH3TC1, GZMM,
ABCC11, MSX1, C3orf80, SASH3, SAA2, MYPN, SPATA22, GPR37L1, MAGIX, TBX10, GATA6, MSGN1, UGT2A1, PTH, TRIM67, C11orf16, ASTL, FSHR, C17orf107, CHRNA6, CTXN2, OR9Q1, SLC6A17, TF, TBC1D28,
MC5R, MAEL, SCGB1A1, POU3F3, SLC7A4, NT5DC4, B4GALNT1, PRF1, TTC16, SLC6A12, PSKH2, C2CD4A, GLOD5, ARR3, HCRT, ISLR, ISL1, LCT, NPY4R, MGRN1, TEKT2, GRIN3B, HBE1, SLC22A24, EGR2,
FITM1, GH1, COL22A1, ITGAD, KRTAP4-1, PRH2, NLRP8, DHRS9, ZNF396, NR2F1, GPR62, NLRP9, CRTAM, NKX6-2, LRRC25, FLRT3, DDX53, DLX1, CDH17, ACSM5, NNMT, TEX38, ITIH3, SDSL, ANXA8,
ZNF804B, RP1, GGN, OR14A2, CHST5, EMCN, ZNF750, SMIM10, PCDH9, SIK3, CCDC137, PLCL2, LIN28A, SLC25A53, VAPA, BBS9, ZNF543, ARID3B, INTS9, MYO10, CCDC18, NXF1, RAD17, UPK3A, DKK2,
RCN3, PTER, PKIA, HEPH, TBX22, BRCA1, ANKS6, IL1R1, TRIM7, OPLAH, ZYG11A, LBHD1, GABPB1, ZMAT4, ZBTB18, SP110, KCNJ6, BTG3, ZNF215, WDR54, HSD11B1L, CDT1, C16orf95, LRBA, NACAD,
NPTX1, SPIN3, CWF19L1, PLEKHA4, CSTF2T, SETDB1, MLST8, CALN1, C1QTNF3, TBC1D5, RANBP17, FBL, H2BC18, LENG9, IGF2BP1, CORO2B, PPME1, CAMKV, TLE1, TAB1, CSNK1G3, MKRN2OS, CFAP73, IFT140, SPOCK2,
MOGAT3

Decreased expression (107):
IGFL4, KIF1C-AS1, OTOA, NWD2, AOAH, TTLL9, VCX, SERF1B, VSTM2A, CPZ, RSPH6A, PCDHGB1, F7, NUTM2A, ITPKA, LCN12, KCNE2, RPH3A, IRX3, IL18R1, TLDC2, DLG1, ACOX2, PLA2G4B, BAHCC1,
ZAN, RNF113B, GC, PROZ, TIGD3, MYH3, DCLK3, ACVR2B, ODAD1, CAMK1G, KCND1, TTC13, CCDC88A, ZNF26, ALDH9A1, TAC4, PABPC4L, CRYBB1, BCHE, COA1, NPTN, VPS28, INO80D, CLSTN2, FAN1,
MIGA1, CBLN1, CCT5, ZIC1, RPE, TMEM185A, ABCC4, LRR1, ZNF554, GNPNAT1, NDUFB11, RILPL2, TRA2A, TRIM54, RP1L1, PGBD4, SKAP1, NUMB, OLFML3, CD52, VXN, GNRH1, CCDC158, AP5S1, PGM2,
CCDC175, NDUFA13, AKT1, VRTN, FAM133A, ATP1A4, ITLN2, SH3PXD2B, UBE2T, ECT2, PFDN4, TSPYL2, CLN3, RHCE, INSIG1, CPT1B, TNRC6A, MAOB, AJUBA, MPDU1, BICDL1, COL5A2, BACE2, FMO4, NCBP3,
POT1, GLP1R, NT5DC3, ZNF891, HNRNPA2B1, SMAD4, TIPRL
